Organism: Homo sapiens
Source: Harmonizome dataset LINCS L1000 CMAP Chemical Perturbation Consensus Signatures
Set type: small molecule perturbation
Association: gene-small molecule associations by differential expression of gene following small molecule perturbation
Measurement: gene expression by L1000 assay

Increased expression (60):
- P4HA2 (prolyl 4-hydroxylase subunit alpha 2)
- GPC1 (glypican 1)
- ASB8 (ankyrin repeat and SOCS box containing 8)
- RRAD (RRAD, Ras related glycolysis inhibitor and calcium channel regulator)
- ZNF35 (zinc finger protein 35)
- TNIP1 (TNFAIP3 interacting protein 1)
- TATDN2 (TatD DNase domain containing 2)
- TPH1 (tryptophan hydroxylase 1)
- HOXC10 (homeobox C10)
- ECHDC3 (enoyl-CoA hydratase domain containing 3)
- TRPA1 (transient receptor potential cation channel subfamily A member 1)
- FOXF2 (forkhead box F2)
- MAP7 (microtubule associated protein 7)
- FGFR3 (fibroblast growth factor receptor 3)
- PDZK1 (PDZ domain containing 1)
- NUP85 (nucleoporin 85)
- WFDC1 (WAP four-disulfide core domain 1)
- DUSP7 (dual specificity phosphatase 7)
- NKIRAS2 (NFKB inhibitor interacting Ras like 2)
- CA12 (carbonic anhydrase 12)
- EGOT (eosinophil granule ontogeny transcript)
- PAGE1 (PAGE family member 1)
- CDH16 (cadherin 16)
- HSPB8 (heat shock protein family B (small) member 8)
- DYNC1LI1 (dynein cytoplasmic 1 light intermediate chain 1)
- DDX21 (DExD-box helicase 21)
- UFSP2 (UFM1 specific peptidase 2)
- TREH (trehalase)
- KL (klotho)
- CARS2 (cysteinyl-tRNA synthetase 2, mitochondrial)
- SERPINA6 (serpin family A member 6)
- SALL1 (spalt like transcription factor 1)
- TPTE (transmembrane phosphatase with tensin homology)
- TADA3 (transcriptional adaptor 3)
- SURF1 (SURF1 cytochrome c oxidase assembly factor)
- KIF3B (kinesin family member 3B)
- SLC47A1 (solute carrier family 47 member 1)
- DYRK3 (dual specificity tyrosine phosphorylation regulated kinase 3)
- PLAA (phospholipase A2 activating protein)
- KLF1 (KLF transcription factor 1)
- ALPG (alkaline phosphatase, germ cell)
- ZBTB43 (zinc finger and BTB domain containing 43)
- DRC8 (dynein regulatory complex subunit 8)
- PHIP (PHIP subunit of CUL4-Ring ligase complex)
- GINS4 (GINS complex subunit 4)
- CISD1 (CDGSH iron sulfur domain 1)
- PTH1R (parathyroid hormone 1 receptor)
- NVL (nuclear VCP like)
- TCEA1 (transcription elongation factor A1)
- ST18 (ST18 C2H2C-type zinc finger transcription factor)
- ST3GAL1 (ST3 beta-galactoside alpha-2,3-sialyltransferase 1)
- NTN3 (netrin 3)
- CSTF2 (cleavage stimulation factor subunit 2)
- GPR143 (G protein-coupled receptor 143)
- PRKAR2A (protein kinase cAMP-dependent type II regulatory subunit alpha)
- SLC22A4 (solute carrier family 22 member 4)
- RAB11FIP1 (RAB11 family interacting protein 1)
- ATP2B1 (ATPase plasma membrane Ca2+ transporting 1)
- CPM (carboxypeptidase M)
- VEZF1 (vascular endothelial zinc finger 1)

Decreased expression (50):
- TARBP1 (tRNA guanosine 2 -O-methyltransferase TARBP1)
- PLCG2 (phospholipase C gamma 2)
- PROS1 (protein S)
- CP (ceruloplasmin)
- IL21R (interleukin 21 receptor)
- NCKAP1L (NCK associated protein 1 like)
- TCF7L2 (transcription factor 7 like 2)
- PAN2 (poly(A) specific ribonuclease subunit PAN2)
- CCNL2 (cyclin L2)
- POU4F1 (POU class 4 homeobox 1)
- CD72 (CD72 molecule)
- TARP (TCR gamma alternate reading frame protein)
- SEC31B (SEC31 homolog B, COPII component)
- SMCO4 (single-pass membrane protein with coiled-coil domains 4)
- TBC1D2B (TBC1 domain family member 2B)
- ACAP1 (ArfGAP with coiled-coil, ankyrin repeat and PH domains 1)
- HSD17B3 (hydroxysteroid 17-beta dehydrogenase 3)
- PPT2 (palmitoyl-protein thioesterase 2)
- C7 (complement C7)
- DMXL2 (Dmx like 2)
- ALG13 (ALG13 UDP-N-acetylglucosaminyltransferase subunit)
- CD79A (CD79a molecule)
- EOLA2-DT (EOLA2 divergent transcript)
- RARRES1 (retinoic acid receptor responder 1)
- SLC29A3 (solute carrier family 29 member 3)
- TCEA2 (transcription elongation factor A2)
- ANKRA2 (ankyrin repeat family A member 2)
- TTC23 (tetratricopeptide repeat domain 23)
- IQGAP2 (IQ motif containing GTPase activating protein 2)
- CSAD (cysteine sulfinic acid decarboxylase)
- SLC2A10 (solute carrier family 2 member 10)
- CHODL (chondrolectin)
- CD27 (CD27 molecule)
- TBCA (tubulin folding cofactor A)
- CAV2 (caveolin 2)
- GOLGA8A (golgin A8 family member A)
- GDPD3 (glycerophosphodiester phosphodiesterase domain containing 3)
- HLA-DOA (major histocompatibility complex, class II, DO alpha)
- ADGRB3 (adhesion G protein-coupled receptor B3)
- ATG16L1 (autophagy related 16 like 1)
- KCNJ8 (potassium inwardly rectifying channel subfamily J member 8)
- TRIM66 (tripartite motif containing 66)
- PGAM1 (phosphoglycerate mutase 1)
- INPP5B (inositol polyphosphate-5-phosphatase B)
- ZDHHC6 (zDHHC palmitoyltransferase 6)
- CHN1 (chimerin 1)
- RPIA (ribose 5-phosphate isomerase A)
- ZFHX4 (zinc finger homeobox 4)
- METTL17 (methyltransferase like 17)
- CYFIP1 (cytoplasmic FMR1 interacting protein 1)

Set: BRD-K93203589
